ampicillin-2030
Homo sapiens, Harmonizome dataset CMAP Signatures of Differentially Expressed Genes for Small Molecules

Set type: small molecule perturbation
Association: gene-small molecule associations by differential expression of gene following small molecule perturbation
Measurement: gene expression by microarray

Increased expression (99):
ABHD2, ACAN, ATG12, ATRN, BLVRB, BSCL2, CACYBP, CADM3, CASP2, CBY1, CD86, CLTCL1, CTNNBIP1, CWF19L1, DCAF8, DDX3X, DGCR11, DIP2C, DNAJC4, DOK3, EFNB3, ELMO2, FAM3A, FASTK, FKBP9,
GABRB2, GABRR2, GALNT10, GDF9, GIMAP5, GLI3, GNL3L, GPX2, H4C11, HIGD2A, IDH3G, INPP4A, KAT6B, KAT8, KLF13, LAD1, LETM1, LILRA2, LILRB2, LINC03124, LPAR2, LPP, LRRN2, LSS, LTB4R,
MAP4K4, MAZ, MED27, MED6, MIER2, MPZL1, MTMR3, N4BP1, NDRG2, NFATC3, NINJ2, NIPAL3, NPRL3, OLFM1, PAOX, PCGF2, PCIF1, PELP1, PILRB, POLD4, PPID, PRKACA, PRR14L, PRSS53, RAB33A,
REC8, RIN3, SH2D3A, SIPA1, SKIC8, SLC12A4, SLC25A14, SLC6A3, SLIT2, SRCAP, SULT1A2, SYNJ2, TBC1D4, TCF3, TCP11L1, TM2D1, TNFRSF21, TPRA1, TRABD, TRIM62, TRIM68, TSPYL2, TTLL4, VDR

Decreased expression (99):
ABHD3, ACOX3, ACSL4, AIDA, ANKRA2, ANKS1A, ARFGAP3, ARHGEF18, ASCC1, ATAD2B, ATG2A, BPNT2, C6orf47, C9orf40, CATSPERZ, CCNP, CHEK2, CHRNB2, CLP1, CTSG, CTSK, DENND4A, DIP2A, DNAJC24, DPF2,
DPH2, DUSP11, ERCC3, FBXL15, FCHSD2, FIG4, FPGT, FUBP3, GAB2, GCLM, GGH, GINS2, GNB3, GNG10, GPR183, GRINA, GRPR, GTF2F2, H2AC25, HIRA, HYI, IGFLR1, IKZF5, IL2RG, IRF2BP1,
IRF9, ISOC1, KCNMB1, KIF13B, KIFAP3, KIFC1, LRP5L, LRRC37A2, MAEA, MAGOHB, MAN2B2, MAPK3, MFF, MMP2, MON1B, MTERF1, MTERF4, NECAB3, NOTCH1, NRBP1, PAQR4, PIGL, PODNL1, POTEKP, RDH14,
RPP38, SDHAF3, SELP, SIRT6, SLC12A7, SLC29A3, SLC39A7, TESK2, TMED1, TMEM14A, TMEM158, TMPRSS6, TNFRSF1B, TOB1, TSEN2, UBE2E3, UBE2NL, USB1, VCPKMT, WDR73, XDH, XPA, ZDHHC13, ZNF8
